# CPC006 VCAP 6H-15-deoxy-?12,14-prostaglandin j2-10.0

Organism: Homo sapiens
Source: Enrichr library LINCS L1000 Chem Pert
Set type: genes differentially expressed after treatment with a drug or compound
Resource: https://clue.io/

Up-regulated or higher (68):
SYNGR3, AAK1, PKP3, CASKIN2, HSPH1, MYLK, POLD4, EIF4B, ADCY2, NPBWR2, AMZ2, TMEM258, AKAP9, ARHGAP12, EPS8, CNMD, ALDOB, CAPRIN1, DMPK, TNK2, CHD5, IGHM, ANK1, RNF34, BAZ2A,
H2AC11, FLJ42627, ZNF586, DCAF11, EDA, EP300, CEP97, APOE, AASS, ALDH18A1, ANP32E, ATXN10, DTL, VPS26C, BCL11A, FAM234B, VAMP2, C6orf62, ANKRD12, KLHL21, FBL, CLDN7, DNTTIP2, CD81, HSP90B1,
ITGB3, MELK, BNC2, ERLIN1, CANT1, DICER1, IL17RC, CCR3, ATAD2, AMT, EML3, AGXT, CLN3, BICD2, FN1, ITGB2, INVS, PTK2B

Down-regulated or lower (50):
ABCE1 ADAMTS7 ALDH3B1 ALG12 ALG6 ANGEL2 APOE APOOL ASB6 ASF1B ASGR2 ATP6V1F BCL6 BEX4 BRD4 BTBD7 CAPN9 CDC42BPA CENPS CHAT COL11A1 COX7C CPA2 CPSF6 CYP2A7
DLGAP1 DTX2 FBXO11 G6PC2 GABBR1 GM2A GNB1L H2BC8 HOXB8 IDH3A IFT74 KAZALD1 KLK13 KRT5 LDAH MTCL1 NRTN P2RY14 P2RY2 PPP6R1 QTGAL RADX ZNF821 ZNF83 ZNF862
